Organism: Mus musculus
Source: Enrichr library RNAseq Automatic GEO Signatures Mouse
Set type: genes differentially expressed between conditions of a GEO RNA-seq study

Up-regulated or higher (250):
1700001K19Rik, M1ap, Tgtp2, Slc35g3, Lmntd1, Sofu1, Prr27, Gm10308, Lpar1, Amotl1, Pakap, Sncaip, Cnbd1, Kifap3, Plac8l1, Ccdc6, Dema1, Akap3, Mbd3l1, Spata31, Izumo3, Cct8l1, Dyrk4, 4930590J08Rik, Ttc23l,
Erich2, Ncam1, Ccdc198, Rin1, Pde4a, Sack1e, Efcab9, Gm6309, Paqr9, Gbp4, Gbp8, Tex56, 1700025B11Rik, Ccl8, Cux1, Prss54, Atad1, G6pd2, Bcl2l14, D7Ertd443e, Ppm1j, Acsl5, Irf1, Igtp, Lrrc18,
4930432E11Rik, 4931429L15Rik, Hecw1, Pcdh1, Sp110, 1700030J22Rik, Pkd1l3, Ces1a, Zc3h11d, Pmvk, Fam124b, Trp53rkb, Gm12250, Klf5, Nat8f4, Ttbk1, Gbp5, Tmem210, Cabyr, Ifi47, Cpsf4l, Klhl10, Cd4, Rffl, Fam161a,
Cimip6, Rev3l, Dydc2, Adam21, Mlkl, Psmb8, Itgb7, Cfap144, H2-D1, Spaca4, Gm10647, Rab3il1, Cfap157, Pdzk1, Psd4, Deup1, Cfap77, Ms4a13, Spata46, Samhd1, Ccdc33, Rnf25, Cacna1a, Gm35549, Fam135b,
Smap1, Ighg2c, BB014433, Zbbx, Tex29, H2-Aa, Ly6g6c, Ly6a, Spmip7, Tmco5a, Gbp3, Fam220a, Lmntd2, Spaca7, Smcp, Ceacam2, Hnf1b, Asb15, Gm7694, Catsper1, Fam167a, Stk36, Muc16, Ggact, Dzip1,
Adam34, Cxcl9, Cimip2c, Rnf41, Prox1, Srpra, Cxcr5, Fam243, Fam217a, Zfp704, Mas1, Hipk1, 1700129C05Rik, Gbp2, Chrm4, Prss40, Cd74, Tent5c, Lrrc9, Ddi1, BC048562, Sema4a, Ms4a14, Tmem270, Arid3a,
Chrne, Fam222b, Ccdc150, 1700067P10Rik, Fimp1, Epcip, Ppfia4, Mapk10, Iigp1, Cd244a, Map2, Creb3l4, Serpina3f, Adam24, Plcz1, Ccdc175, Spta1, Spata6l, Ptgds, Mroh7, Tes, Tbc1d21, Zfp618, Irgm1, Irgm2,
Gbp6, Cfap126, Gpx6, H2-T22, 1700011L22Rik, Nt5c1b, Gtsf1l, Garin5b, Kcnu1, Stat4, Slamf9, Cpa5, Prnd, Bcr, Tns1, Sox5, Gbp2b, Prr30, Spmap2, Slc16a7, Rabggta, Zdhhc19, Nr1d1, Cd3e, Pmis2,
Ccdc63, 1700073E17Rik, Gm5142, Gm7205, Gbp7, DUSP13, Hspb7, Chl1, Phyhipl, Trpm4, Ttll9, Grin3b, Sag, Kcne3, Aldoart1, Klrd1, Tmem131l, Cimap1c, Zbp1, Slc22a14, Lrrc74a, Alms1, BC089491, Lpcat2b, Tex48,
Spata31f3, Tbx19, Nlrc5, Saxo4, 4933402J07Rik, Prss39, Cxcl10, Tex52, Uba7, Rogdi, Mycbpap, Kif17, Tpi1, Lats2, Stat1, Rbms1, Serpina3g, B2m, Nckap1l, Ctxnd2, Ccdc188, Vwa3b, Stat2, Nav2, Irf7

Down-regulated or lower (250):
Aar2, Abraxas1, Acta2, Acyp1, Adam2, Add3, Afg3l2, Ahsg, Amd1, Anapc1, Arcn1, Arhgap5, Arl6ip1, Art3, Atp2a2, Atp6v1b2, B3galnt2, Basp1, Birc2, Boll, Btaf1, Cacna1g, Canx, Cbx1, Cct8,
Cd151, Cdh16, Chchd2, Clock, Cltc, Cnot7, Cog5, Col4a3, Col4a4, Coq2, Cry1, Ctnna1, Ctnnal1, Ctnnd1, Cuzd1, Dars1, Ddb1, Dhx9, Dnajc16, Drp2, Dynlt1-ps1, Eddm3b, Efcab7, Eif2b1, Elp1,
Elp2, Emb, Eme1, Ercc2, Erhrt-ps, Ezr, Fhip2a, Fn3k, Gabpa, Gfm1, Gm10123, GM11518, Gm12928, Gm16434, Gm16464, Gm3138, Gm3194, Gm3298, Gm3383, Gm3402, Gm6676, Gm8108, Gm8374, Gm9239, Gm9531,
Gnai3, Golt1b, Gpcpd1, Gspt1, Gtf3c1, Hadhb, Heatr5b, Hnrnpa2b1, Hnrnpdl, Hnrnpk, Hormad1, Hsp90b1, Hspa5, Ift46, Ilf2, Inha, Ints6l, Ipo11, Itpa, Jsrp1, Khdrbs1, Kif26a, Krr1, Lama2, Lamb1,
Lamc3, Laptm4b, Larp4b, Lars2, Lbr, Ldhb-ps, Dld, Lonp2, Lrpap1, Lsr, Maged2, Mapk8ip2, Mars2, Matr3, Med17, Med8, Mettl4, Mfap3, Mlxipl, Atr, Mov10l1, Mphosph8, Mrps35, Msantd2, mt-Nd3,
Mtmr6, Mybbp1a, Myef2, Nae1, Ncapd2, Ndc80, Ndufb11b, Ninl, Nptx2, Nrcam, Nudcd1, Olfml2b, P3h4, Pank3, Parp1, Pea15a, Peg3, Pex19, Pfkl, Pfkp, Pgd, Phospho2, Piwil2, Pkd2l2, Plekhg5,
Plod2, Pnisr, Pnrc2, Polr1a, Ppid, Ppp1r12a, Ppp4r3b, Prepl, Prom2, Proser2, Prpf8, Prss35, Psip1, Psmc1, Ptchd3, Qki, Rab5b, Racgap1, Ralgapb, Rfwd3, Rfx8, Rnaset2a, RP23-325D10.3, Rpa1, Rpl31-ps8,
Sc5d, Scube3, Scyl2, Sdhaf4, Sec22b, Sec31b, Sel1l, Sema7a, Wbp4, Sf3b1, Sf3b3, Sgo1, Sgpp1, Skp1, Slc11a2, Slc12a2, Slc12a6, Slc25a31, Slc30a9, Slc31a1, Slc40a1, Slc6a14, Smarca5, Snrnp200, Snrnp40,
Speer1b, Speer4c1, Speer4e1, Sptan1, Srsf1, Srsf10, St8sia1, Stab1, Strip2, Sult3a1, Tasor, Tbc1d8, Tcam1, Tdrd9, Tecrl, Tex101, Tex19.2, Tmed7, Tmem128, Tmem150c, Tmem33, Tmem38b, Tmem59, Top2a, Tpx2,
Trappc11, Trim23, Trim32, Trrap, Tuba3a, Tuba3b, Uba3, Ube2z, Uggt1, Uso1, Usp19, Utp14b, Utp20, Vps35, Vps54, Wdr6, Wfdc1, Xpo5, Xpot, Xrcc5, Zc3h7a, Zfp42, Zfp830, Zfyve16, Zkscan5

Set: Testis Samples Different Groups GSE137628 2
Study: GSE137628
